MAPK3 knockdown 96h PC3
Homo sapiens, Enrichr library L1000 Kinase and GPCR Perturbations

Set type: genes differentially expressed after knockdown, knockout, mutation or overexpression of the named gene
Resource: https://clue.io/

Up-regulated or higher (300):
ABCC8, ACHE, ACOXL, ADAM3A, ADAM7, ADAMTSL4, ADARB2, ADRA1A, ADRB1, AFF2, AKAP5, ALPG, AMOT, ANGEL1, ANK1, ANP32CP, APEX2, ARHGEF15, ARHGEF4, ARK2N, ASIC3, ASMT, ATOH1, ATP2B3, ATP9B,
ATXN3L, BAZ2A, BRDT, BRPF1, BRS3, BTBD7, BTG4, C22orf46P, C2orf42, C2orf72, CACNA1G, CAPN11, CASR, CCAR2, CCDC134, CCDC87, CD40LG, CDC14A, CDK13, CDKL5, CDON, CDX4, CDY1, CEACAM4, CFAP46,
CHRNA6, CHRNB2, CHRNB3, CIITA, CNOT4, CPLANE2, CRBN, CRH, CRISP1, CRISP2, CRX, CRYBG2, CT62, CTDNEP1, CYLC2, CYP2D6, CYP2U1, DCAF13, DCTN1, DDX18, DDX28, DELEC1, DHODH, DHX58, DKFZP434C153,
DLD, DPP6, DUSP21, E2F2, EDDM3A, EDDM3B, EEF2KMT, ELAC1, ELOA2, ELP6, ENTREP2, ERC2-IT1, ESS2, ETV7, EXOG, FAM13C, FAM182B, FAM76A, FBXL18, FBXO22, FBXO24, FBXW10B, FETUB, FOXE3, FUBP1,
GCNT4, GDF9, GEMIN8, GFM1, GIPR, GK2, GOSR1, GP6, GP9, GPALPP1, GPR75, GPX5, GREB1L, GRIP1, GRK4, GRM2, HCFC1, HCG9, HCRT, HCRTR1, HES2, HEXA-AS1, HIF1AN, HNF4G, HOXB1,
HPS6, IL18BP, IL25, INF2, INSRR, IQSEC2, IRF5, KCNK13, KCNV2, KDM5A, KDM8, KIF25-AS1, KIR2DL1, KIR2DL4, KLF15, KRT19, KRT35, LAMC3, LARGE1, LARP7, LETM1, LGI2, LIMD1, LINC01963, LLPH,
LOC100130331, LOC220077, LOC57399, LPAL2, LRRC75B, LTB4R, LUZP2, LY6G6E, MAGEB3, MAGEB4, MAGI1, MBL1P, MCF2, MED14, MED25, METAP2, MGC13053, MLH3, MRPL20, MSH4, MTNR1A, MTOR, MUSK, MYCNOS, NBR2,
NOL10, NOL12, NOP14-AS1, NOP16, NPFFR1, NPHP1, NR2E3, OCM2, OPRM1, OR11A1, OR2H1, OR7A10, OR7E87P, ORC3, PAX1, PAX8, PAXBP1, PBOV1, PCDH11X, PCDHA3, PCDHB17P, PCDHGA1, PCDHGC3, PDE12, PDE6A,
PDE7B, PDHA2, PHF20L1, PHLPP1, PITX3, PIWIL1, PLA2G2F, PMS2P4, POM121L2, POTEKP, PPARD, PPIAL4A, PPIL6, PPY2P, PRDM5, PREX2, PRSS22, PYGO1, RAB40A, RBMXL2, RCL1, RCVRN, RECQL5, RGR, RIOX1,
RND2, RNF2, RNF32, RPE65, RPGRIP1, RPS3A, RPS6, RS1, SCN2B, SCN7A, SCN8A, SETMAR, SHARPIN, SLC13A4, SLC19A4P, SLC22A7, SLC66A3, SLC6A5, SLC6A7, SMAD9, SMARCA2, SMG7, SMG7-AS1, SMIM8, SNRNP35,
SPACA1, SPAG11A, SPATA1, SPATA31C2, SPTBN5, TAF4, TAS2R7, TBP, TBX1, TBX2, TCF20, TCP11, THAP3, THAP9, TLL1, TLL2, TMC7, TMOD2, TNFRSF21, TNFRSF8, TNNI3K, TNP2, TP63, TPT1, TRMT61A,
TRPC5, TSBP1, TSSK2, TTLL3, TUBGCP5, TULP2, UBQLN3, UCN, UNC119, USP29, VIPR2, WDR25, WRN, ZC2HC1C, ZNF174, ZNF235, ZNF276, ZNF419, ZNF471, ZNF473, ZNF518A, ZNF549, ZNF614, ZNF682, ZNF839

Down-regulated or lower (300):
PTPRJ, CSNK1G1, CEACAM3, RACK1, PCNA, CCNB1, SYT12, SMG6, CCDC40, SLC8A1, GABRG3, GPR85, H4C4, CDH9, IL5RA, LINC00260, PCYT1B, SPIDR, PLK3, PCDHB1, LILRA3, ARR3, LFNG, TRD, LOC100508797,
LATS1, NR1I3, TIGD6, ADAM5, MECR, KRT19P2, MFAP3, FTL, VPS50, ULK4, CRHR2, GPR176, FZR1, FAM135A, TRIM27, SPPL2B, CRYBB3, PURG, RPL7, HFE, MIR600HG, CCDC33, EFNB3, SLC25A30, LOC100131298,
PKDREJ, FAF2, DIAPH2-AS1, HGC6.3, UBXN1, MC2R, GPR157, H3C11, HPCAL4, TRIM32, CSNK1A1, OR2F2, TCL6, GLE1, ATF7, TACR1, KATNB1, FDFT1, RBBP9, HMG20B, H3C1, LAX1, ZNF484, MAFK, H2AC15,
ACTR1A, RB1, RASGRF1, SOS2, CFAP74, GPR135, SMPD1, PI4KB, HACL2, PRR14L, H1-5, SMIM2, HAND2, H2AC13, NEUROD2, SIRPB1, VPS13A, TUBA1B, GTPBP1, HS3ST3B1, ZMYM6, STUB1, ST6GALNAC4, DNMT3A, FBXL8,
H4C13, PRKAA2, LZTS1, HTR1A, CLOCK, SLC25A42, ZNF132, PPIA, ADGRV1, STAMBPL1, ANKMY1, NSD3, MAN1A2, H3C7, OR10C1, LY9, GRTP1, MYCBP, POLR3D, DGCR5, KCNQ3, PPP2R2D, PHTF2, RAB4A, MC3R,
FADD, HMGXB3, GRM6, KRTAP5-8, FGFR1, IFNA5, MAGEC3, KLHDC2, PAX7, FLII, KCNH1, FGF23, CCDC57, RPL31, DSTYK, GPR25, SYPL1, TBX6, LOC157562, SPX, KRT38, FRMD8, RFXAP, SAP30L, DLGAP2,
LAMA1, SLC19A1, SLC5A4, UNC45A, PCNX1, COPE, CEP131, CCDC82, POU6F1, IFNA2, EEF1B2, VPS53, SIGLEC6, OR52A1, GJD2, HNF1A, ETV3, TTC38, H4C1, TAS2R13, MVK, IGH, FN3K, NOX5, SLC5A2,
H2BC14, OR1A2, PRLR, RPS16, CHM, AFF3, GPR137, RPL3, RPL12, PHTF1, CNKSR2, GPS1, CHRNB4, INPP5B, NEU2, AKT2, DRD4, C1orf159, NR2F6, PTPRN, HR44, SHH, LINC00474, APBB1, PKD1,
SYN3, KCNA3, TBX4, TRBC2, TAS2R16, ZNF154, OR7C2, ECE2, LYZL6, CHD9, FOXN3-AS2, CNR1, IGHG1, LOC100507009, RALGPS2, KCNAB3, H2AC16, KALRN, PCYT1A, OR7A17, SRD5A3, RFX3, OMP, RXRB, UBC,
NCLN, SCNN1D, KIAA0319, ZNF335, RPS7, SCAND2P, RPA1, MYOG, PRMT2, HS6ST1, PPFIA3, TRIM10, NMBR, MAPK4, USP49, LINC01565, QPCTL, NPVF, HRH2, ABI2, JAK3, ZNF385D, CASC3, FAM224A, IRGC,
FAM66D, TMED7, KRTAP9-9, TGFBR1, CHRD, OCLM, ZNF440, SGCD, RAB3B, ZBTB40, NMRK2, GUCA1B, ALX3, ZNF224, FUT5, GNAT3, F2RL3, MBOAT7, MORC1, GAS8-AS1, MINDY2, CBL, BMP10, COX10, NTN3,
ZKSCAN8, OTUD7B, ADAM15, MYEF2, MAP2K5, KIAA1654, SSTR5, BAK1, KCNC2, CADM4, LOC145678, KCNJ9, PPP1R37, RPS14, ADAM18, RIPK1, TRHR, CDH20, DELE1, CDKN2D, HCG4B, GSTM4, HNRNPA3P1, FDPS, ELOVL5
